Organism: Homo sapiens
Source: Harmonizome dataset Carcinogenome Chemical Perturbation Carcinogenicity Signatures
Set type: small molecule perturbation
Association: gene-small molecule perturbation associations by differential expression of gene following small molecule perturbation
Measurement: gene expression by L1000 assay

Increased expression (1000):
FBXL12, SHB, TIMP2, UBE2L6, MSRA, TENT4A, PPP1R13B, GHR, LCN2, IFNAR1, FUT1, TERT, IL1B, CARMIL1, BZW2, KIFBP, NOTCH1, DFFA, SNX7, CPSF4, BUB1B, SERPINE1, HMOX1, GFOD1, ZFP36,
PTPRK, SLC27A3, PRKX, FOSL1, TRIM13, RRS1, EDN1, PTGS2, SH3BP5, C2CD2, SOCS2, CIAO3, FAIM, PIK3CA, BTK, GPC1, PLA2G4A, DNMT3A, ALAS1, SMIM40, H2BC21, STK10, TESK1, PAF1, TRAPPC6A,
SQOR, CTSL, GADD45A, SOX2, IGFBP3, NFKBIE, HEBP1, CCL2, NR1H2, DYRK3, UBQLN2, ST3GAL5, FZD1, RAC2, DUSP4, ARL4C, BPHL, NPDC1, CTSD, CAB39L, RFNG, ATP11B, ARHGEF2, HTRA1, ETS1,
BAMBI, KLHL21, CLEC5A, CNPY3, SPSB1, CAMSAP2, RAI14, NVL, TES, PTK2B, MAMLD1, TSC22D3, ADGRG1, TNFRSF11A, STX4, ANO1, MMP2, TFAP2A, TRHDE, HDGFL3, PRR15L, FGFR2, ZNF362, NACAD, SPINT1,
PMAIP1, EDC3, HPSE, TICAM1, RTN2, PLA2G2F, CAPN1, PPP2R5E, DUSP11, PTPRC, CAMTA2, HAO2, DPYSL3, BIRC2, PRKCQ, JCAD, CORO1A, MOCS1, RIPK4, ROBO3, ARHGAP8, ARHGAP22, TCEA2, MTFR1, FEZF2,
PTK2, RGCC, ZKSCAN4, MAPKAPK5, PRSS16, HSPA1A, UPP1, FGF5, PLP2, GHRH, CACNB3, PARP6, ITFG1, ZNF141, H1-5, ELMO3, EPHB2, CRELD2, CHST4, CSNK1E, DOC2A, CYSLTR1, CEBPD, IQGAP1, ZSCAN9,
AKT3, EGF, MICALL1, MBTD1, NUAK2, PRKCI, TBXA2R, EPN3, POLM, CTNND1, CXCL2, AOC1, MEST, MAPK12, THSD4, CYCS, SLC27A6, SNX13, ATP6V1B1, PRKAG2, C5AR2, B3GALT4, TM6SF1, XPO4, TOMM34,
KIAA0408, MYO5A, PDE6H, PI4KA, CDKL1, RALA, POU6F2, PTPN14, CNTN5, GJD3, RPS6KA6, H2BC17, KITLG, ACVRL1, PPARD, BMPR2, TEX13A, SLC1A7, RUSC2, LIN37, ARMCX4, MEF2C, TIPARP, FOXD1, MUC1,
RIPK1, USH2A, CSF1, NCS1, DNAJC17, ZNF257, RBPJL, CD9, AGPAT4, AP3B2, MPC2, ZNF155, MAGIX, LRRK1, ADAM2, DPH2, GDAP2, NEUROG2, IKBKB, CDC42EP3, EPS8L1, FAM246A, EML1, BTBD7, MAST2,
CAMK1D, JADE2, FHL2, FMNL3, FLT4, SPATA7, ZBTB7C, TEF, ARID5B, PTPN1, ZNF549, STXBP5L, OR2C1, COL8A2, APOBR, ZNF235, IL36R, NALF1, CHKB, LINC02854, KCNH6, GATA6, RFTN1, GPR63, ITGA2,
SOX18, NGRN, PPARG, FGF18, EPN2, FJX1, GPATCH2L, TACR3, HSPA1B, PTPN4, H2BC6, KLK8, RHBDF1, GUCY2D, SLC4A3, PAFAH2, DDIT4, MMP1, KLK10, ALOX15B, SART1, PCK1, EMX1, NUP153, CHAC1,
SLC15A3, LRAT, RASAL2, CRX, DGKB, BRSK2, PTGS1, ZNF234, EDEM1, LOXL1, GAS6, UNC13A, CLDN14, CLK3, PNKP, CYB561, TRIM36, SLC30A4, VAV3, TBX5, LMAN1L, TRIM8, IL4R, FAABTP, RPL39L,
LRIT1, STAM2, PCDHGA11, ELF4, IMPG2, CTBP2, POU4F3, ZBTB48, CBR3, MOK, ZBTB3, GABRG3, KCNK5, KHDRBS2, CNTNAP3B, COQ8B, TREM2, MCHR1, ZNF471, NPHP1, CA4, NHLH2, SCARF1, DSE, HSF1,
PRAMEF10, RIMBP2, LDAF1, TEP1, PMM2, RGS10, MMRN2, B3GALT1, STARD8, RNF115, ICAM5, PTPRN, TPD52L2, PPFIA2, TMEM158, PTMS, CASS4, LYN, MEAK7, EMSY, MSR1, LTB, DOK5, SDC1, TXNRD1,
SPSB3, STX1A, NPVF, CD300A, KIF26B, INSRR, SPIN2A, INSM1, BCO1, ERC2, PPM1E, SCN8A, TCIRG1, H1-2, GABRA4, GTPBP2, MOB3B, ST8SIA3, PDZK1IP1, AMELY, IL37, MLNR, AMPD1, CXCR4, TRIM49B,
P2RY4, GPR176, SYNGAP1, SOWAHC, NMBR, AKAP5, CDCP1, AIPL1, MCC, CACNA1C, CCRL2, SPRYD7, CAV1, XDH, ANKRD6, GSTZ1, PLEKHF1, KCNB2, JHY, RPS6KA2, GTF2IRD2B, VSX1, DBF4B, EPYC, EPHA3,
KMT2D, EPB41L4A, MMP24, NDST3, HSD11B2, KLF8, IPO13, RNF17, SLC6A3, H1-4, NPC1, PRMT8, TGFB1I1, HOXB1, FGF23, GRIN2A, STYK1, FICD, H2BC15, OTUD7B, CASP10, IMPG1, WNT7B, ZG16, CLCA4,
S1PR1, ANGPT2, ST18, DNAJB5, CRISP2, PDE5A, VPS35L, ARMCX5-GPRASP2, TDP2, ZKSCAN3, PDE12, ARHGEF16, TAS2R7, HTR3B, GUCA2B, GBX2, ZNF749, GALP, ZBTB10, CHRNB4, SSX1, PSMD2, CCDC144A, RCBTB2, RAG2,
H2BC14, FOLR3, LHCGR, ARNT2, ZNF132, CERT1, ZNF34, PTPRU, THBD, SCGB2A1, CACNA2D1, SLC19A3, FRMPD1, SLC34A1, PDE6C, MS4A12, PXDN, MYOZ3, GJA5, GNAT2, PDE6B, MC5R, SLC22A2, OSBPL3, ZNF514,
ZNF780B, ZNF675, CHD6, AP4M1, LY6G6C, ZNF221, ZNF682, ZMYM2, ADAM9, MRPS18A, CDKL5, IFT54, CDHR5, TREH, SIGLEC6, PELI1, PDPN, SYNPO, PRDM9, GNAT1, MTHFD2, PCLO, RASAL1, ANGPTL2, ZNF225,
DCC, PRKN, HSPA6, FLT1, ELL, IL11, POU1F1, FABP3, TLR3, PTPRF, PRKG1, POLH, KLHL1, CABP5, TRHR, ZFP2, UPK2, SNAP29, KIRREL1, SORCS3, ACTL6B, ADRA1B, ZNF154, IVNS1ABP, PSG11,
PLK3, KCNJ1, CALHM2, AMIGO2, SPTBN2, PSORS1C1, CPTP, MYCL, VGLL1, MTNR1A, CYP26A1, HCN4, PHAF1, TAS2R3, STIMATE, USP3, ZFPM2, ZNF500, KIAA1549L, SUSD4, H2BC3, HOXB8, KCNB1, MYBL1, NPHS1,
TULP2, DRD3, BNC1, TBX6, CRABP2, FOXC2, CNOT4, GPR87, CKMT1A, CRISP3, RIPPLY2-CYB5R4, FSHB, FABP2, AANAT, TNFRSF6B, KLF7, ZNF354A, RXFP3, MARK2, RIC3, GHSR, ZFR2, PIGB, KALRN, CRLF2,
ANO2, BTC, TAS2R9, GRIK4, CYP17A1, BEST2, HYI, ZC3H7A, EPHB1, CYTH2, CD44, VPS28, GUCY1A2, ABHD4, AIFM2, AP4E1, SARM1, PLEKHA2, PLA2R1, GNB5, TNFAIP8L2-SCNM1, SCN4A, EPB41L3, H4C7, RGL4,
UGT1A8, ABL2, GLRA3, SEPTIN10, ITGA5, HCRTR1, GATC, FPR3, VENTX, COL4A1, LPAR2, TNFRSF17, THBS1, HOXA2, RADX, GPRC5D, TRPM6, ZFAND1, ANXA1, MYOF, DOP1B, NR2E3, FSCN2, SLC5A12, H1-3,
KANSL1L, GPR68, RFX3, REL, OR10H3, ONECUT1, NR3C1, GPR75, JPH3, OPRK1, CEP70, KCNA1, KCNE1, PCDHA9, MC4R, DNAJC28, ESM1, DNAAF3, SMURF2, BDKRB1, MAGEC3, ENTREP2, VASH1, NEUROG3, LAMB4,
NHERF2, NECAP1, ZNF407, CYLC1, BACE2, OCRL, DENND1B, B3GALT5, CLDN8, FRMPD4, PTPRB, CHRM2, MAU2, SARS1, OSGIN2, RASA3, GBA3, ZNF613, OPN1MW3, NPBWR2, DKK3, GMPR, CAVIN1, SYT13, BPGM,
USP53, JAG2, ANKS1B, MUS81, SSTR1, CRTAC1, MMP24OS, MGAM2, ESRP1, TOP6BL, CABP2, SLC8A2, MYEF2, HOXD12, KCNC4, KDM5A, PRDM14, ARFGEF1, HLX, SLC22A13, GPR45, GCNT4, KL, LBX1, BPY2B,
CA7, TRIP11, IFNA8, NRP2, TPH1, GRAPL, INA, EPAS1, SPATA17, SIX3, FAM234B, ARHGAP28, ERBB4, GREM1, PREX2, LPAR3, SLC16A2, ANXA11, GJB5, CLIC5, SCIN, GJA9, PPP1R14D, INHBA, SCRT1,
ADAM21, PITPNM3, CDHR1, SOX14, HPCAL1, GPR85, TDRD12, JUP, ATP6V1E1, PLAU, MAN2C1, ADIRF, KLHL4, ADGB, MC3R, MVP, NME8, WNT7A, NMUR1, NT5E, WRNIP1, KIAA1614, SMAD3, CIRSR, CEP15,
NTRK1, TSPAN2, PBOV1, IFNA5, RNF44, PRRG4, FGF22, ADRA1A, ST8SIA2, CWH43, KLHDC8A, RGS20, SCRN3, ZSCAN26, ANXA8L1, PEX5L, CUBN, ACOT11, PLAAT2, KDM6B, IER5, OR3A1, PPP4R4, ETV6, FCHO1,
EHD2, KRT32, BRME1, ZNF81, PCDHA2, VEGFA, NTN1, DENND2A, ADAM11, SLC22A8, NTNG2, CDH9, ZNF74, SLC9A3, PRELP, H2BC9, GPR12, CIDEA, NRL, ZNF557, GPR50, NABP1, OMD, ALOXE3, MSLN,
GNRH1, SHC3, HTR1A, MAPK11, GABRA5, CCDC121, MYCT1, SEMA3D, OCM2, SCN3B, EIF5A2, TAS2R8, RASA2, CEP41, TRIM46, PKD2L2, PHLDA3, LGALS12, CELSR1, GABRG2, DNAI4, CDX4, TIGD6, ADCY2, MYH1,
ZNF385D, SST, NR5A1, GUCA2A, CDH22, GABRR1, GRIN2B, ZNF440, MBD5, MRPS18C, SOX1, AVEN, PTTG2, KCNV2, FYN, CRYGA, LRRC19, H3C7, H2AC7, FOXJ2, EVI2A, NEUROG1, S100A14, MTERF4, ACE,
ARHGAP32, DCAF4, TEX12, MAFF, EHF, ZNF391, DENND2D, RTCA, TAS2R4, PLEKHH3, WDR91, LOXL2, KCNK12, ERCC1, MAP7, STEAP1B, CDK3, CHRFAM7A, EXOC6B, NPTX2, NUP58, FOXD3, CMKLR2, LCOR, LRRN2,
TNIP1, DCSTAMP, AUTS2, F11R, OLFML2A, SNAI2, TAS2R10, MACO1, OR2B2, CYTIP, CRYBA4, CAPN11, CRHBP, DNAJA3, NPRL3, ASXL3, KIR3DL1, PHF1, WDR46, DOT1L, PPARA, ZNF623, PPP2R3A, ODR4, E4F1,
GIMAP6, KLF6, FAM149B1, NEUROD1, N4BP3, DSTYK, NOL6, TRPC3, PLEKHG3, BARX1, SLC13A1, SSTR2, NOL3, ADAMTS20, ADAP2, PLCL1, PACC1, IL1R1, APOL5, MAD2L1BP, ZNF224, CDC42EP1, SLC9A2, KIR3DL3, CRYBA2,
TNP2, NHERF4, ST6GALNAC5, PPP2R2D, UMOD, NDEL1, ABCA12, CYP4B1, OR2J2, ZNF331, RNF2, SBDS, KRT12, SH2D3A, SPACA1, PGBD5, SLC7A4, TRPC5, TBC1D17, RHEX, MID2, GALR2, ARHGEF7, IRGC, AIRIM,
FKBP4, RRH, PLXNA2, SH3GLB1, NTF3, TBCC, TIMM22, MROH9, FOXB1, CRB1, ZNF223, ZNF345, KRTAP9-9, KERA, TMEM40, F2RL2, PURG, ACOXL, POU2F3, MAGI2, EN1, ANP32D, USP29, TBX1, PRKCE,
SLC18A2, PAPOLB, YIPF3, ZBP1, EPHA7, FOXL1, SKIL, KCNIP2, TMEM212, CST8, NRG1, TRIM49D2, TIMM50, PPP1R2C, TSPAN12, DYNC2H1, UBE2W, NOX4, XIAP, BAD, SLC6A12, PLEKHG6, GNRHR, FGFBP1, EIF3G

Decreased expression (672):
B4GAT1 LBR ETFB TCTN1 BLCAP CDC25B CNDP2 ANKRD10 SUV39H1 NNT C5 BLMH INTS3 CEBPA ABCF3 C2CD5 PCCB RRAGA THAP11 PARP1 TOP2A CCNA2 HYOU1 TIMM9 PLEKHJ1
MELK GALE CD320 TRAPPC3 DHRS7 PROS1 PKIG PGM1 CRYZ GLOD4 POLE2 TATDN2 PIP4K2B NFKBIA UGDH SLC2A6 SLC25A13 TXLNA UBE2C ICAM3 CDK1 G3BP1 FASTKD5 PSMG1 EED
FKBP3 STMN1 DHX29 PCBD1 KDM3A DAG1 POLR1A PCNA MLEC RNASE7 PLK1 ALDOC CASP3 FOXO4 DECR1 EPB41L2 ARFIP2 CRTAP GAA GET1 AKR7A2 RPIA HSD17B11 ASCC3 ABCB6
TLCD3A SNX6 HMGA2 RUVBL1 UBE3C BIRC5 ZDHHC6 SACM1L COG4 NIPSNAP1 SLC5A6 HSD17B10 GTF2A2 LGMN HERPUD1 HACD3 ATP6V0B LDHD TARBP1 HDAC1 PLOD3 HMGCS1 AFG3L2 PGAM4 CETN3
GSTM2 HDAC2 ASF1B ATP1B1 RPP38 ALDH1A1 APOH SKIC2 PAFAH1B3 AAR2 CDC20 CLTC MAGED1 CDK4 MGST2 PXMP2 FGL1 ACOT9 ALG6 EAPP IFRD2 RSU1 SDHB RPS26 TM9SF2
POLA1 NT5DC2 CHEK2 MKRN2 AHSG ANXA7 GLB1 MCM3 CST3 BST2 KDELR2 ISOC1 PSME2 TFB1M MCM10 IQGAP2 CASP7 USP6NL ANKRD17 PRCP UBP1 SELENOF MNAT1 TMX1 LRPAP1
CHPT1 SLC27A5 SCCPDH BCL7B GPC3 ITIH2 SUZ12 AGMAT LYRM1 KHDC4 FDFT1 ERBB2 PDIA5 RPS4Y1 PSME1 ALDH18A1 SIAH2 DUSP14 TBC1D3G STK25 TESC MRPL12 RXYLT1 AKAP8 RBM14-RBM4
ATP7B IDI1 DNAAF2 DNM1L KIF2C TOMM70 TSPAN4 AXIN1 ADO TMEM106C ASPSCR1 SEPHS1 ERAL1 PCM1 ERH ERO1A STUB1 PEBP1 FGB PM20D1 SERPINC1 EZH2 BAHCC1 MRFAP1L1 APOA2
CHMP4B VAT1 FGA NUP43 NUP210 ID2 USP1 RBBP4 COCH ATP5MC1 MARCKSL1 LAGE3 CAAP1 PSMB3 RPL36AL CYTH1 CDC123 HOOK2 HMGN1 CDK6 SLC25A10 LRRC20 ELAVL1 COMMD3-BMI1 CD58
UNC119B NDUFC1 KDSR TMEM135 DLGAP5 IL32 EXTL2 ARGLU1 SNAPC1 IGFBP1 ERBB3 STAT1 TFDP1 PLOD1 CD151 OXSM NFS1 MYCBP SLIRP APOC3 TARBP2 POP5 ZNF443 GOLGA8A PIGF
PRPSAP1 CAPN7 PPP1R8 NAP1L4 ZNHIT3 RPA3 OTUD3 SLC2A8 ORC6 CTDSP1 DNAJC10 DCK STAMBP ANAPC5 ITGB3BP SLC19A2 SPAG4 UQCR10 RGN SS18L2 TRAPPC4 LANCL1 ZNF556 SLC30A10 GALK1
RETREG3 CNPY2 PYGL TSPAN3 HEATR3 TTC38 CDC6 RNMT CHMP6 NUP85 ETV4 AMBP C4BPB LRIG1 P4HA2 FLOT2 MRPS7 GCH1 UPF2 HNRNPH2 PRKAG1 MID1IP1 MRPL19 RPS6KA3 CTR9
PSMD3 CRLF1 TCERG1 OCEL1 DCP2 SMCO4 PDIA4 MSX1 NFIL3 KYAT1 CHEK1 SLC35H1 SEC61A2 TOP2B HSPA14 ENDOG GRSF1 AKAP7 INTS13 VAPA EDC4 MBNL3 ZMPSTE24 NRIP1 PRUNE1
SLC17A9 RBBP7 HMMR GNAS XPNPEP1 POLR2L GPD1L ZNF274 ADAM10 PTCD3 FKTN ADI1 NME4 PSMD10 PLA2G15 COX6C DERA UGT2B28 CERS1 FAM216A KIF4A ATP5IF1 YTHDF1 PPIC ARF5
RPS6 NDUFA1 IBTK SRSF3 IARS2 C1S SNX5 QDPR GLT8D1 ATP6V0E2 KIF18B KDM1A SUB1 BLOC1S1 PLCXD1 CDKN3 ITGAE RHOBTB1 RPL18A CPVL SULT1A2 RLIG1 TSC22D4 YTHDF2 PPP1CA
SERPINA7 CENPA EML4 TSPAN6 NDUFA3 LGALS3BP SEC23A SRSF9 PUM2 UQCRQ SLC25A46 ORM2 POLR2G POLR2I ENOPH1 HSD17B12 MAT2A TACC3 FAM53C ASGR2 ATP5MF SNRPF SERPIND1 LYZ CDKN2A
SULT2A1 ASGR1 PYCR1 MALT1 DDX54 TMED10 SLC7A5 CMC2 CCT3 SLC39A4 DHFR ITIH3 TFAM OLA1 HNRNPR TASOR COMMD1 RPL23A SNRNP25 FUCA1 GGNBP2 CDK2AP2 CCDC86 PDIA6 UBE2G2
IDH1 PPA2 SNX11 MZT2B ACSF2 ACAA1 SRPRB RPS27 SRP54 APOA1 SLIT2 SIX1 UBB MRPL23 RPS27A MBIP CHERP POLDIP2 HACD2 GTF2H5 MRPS16 DHRS11 RAB5B EMID1 FGG
DHRS2 TMEM33 FAM120C PMPCA LASP1 SORD UBE2E1 PCTP SERBP1 PIGN ATP5PD JPT1 GSTA4 URM1 RPS27L SAA4 SKP1 PRDX4 PDCD5 SPTLC1 RPS29 EXOSC9 MYBL2 PRPF38B CHSY1
FBF1 RMI1 LPGAT1 PRMT1 ZBED1 HMGN3 AKT1 MRPS35 PPP1CC IGFLR1 POLR3K PGRMC1 ATAD2 NUP133 TEFM APOB KANSL1 PUF60 RPL41 PRMT3 C1RL CENPN GOLPH3 PCGF2 CCT7
DTYMK TRMT5 NXT2 MSL1 UBE2N USP22 NDUFB1 P4HB B3GAT3 HPD ENTPD6 PTGES3 DNAJC24 LUC7L3 UNG G6PC3 ARMCX6 HACD1 TBP CPB2 TIMM23 UBE2A RAB4A PHB1 PYROXD1
SRSF1 PHYH SF3B5 RPS18 P3H4 IFITM2 COPS7A MXRA7 MRPS30 MCRS1 ZNF106 COPB1 RPL39 GTPBP8 MSRB2 SLC43A1 RELN SEH1L PSME3 TMEM38B HEXIM1 ZCCHC24 NEDD8 SMIM10L1 CASC3
DDX52 RPS19 CAND1 ADISSP IFT25 SEC23IP PTOV1 GCDH UQCC1 MTTP ODAM F5 TRPC4AP MED28 PSPH SLC39A6 COMMD3 SERPINA3 KIF14 MAP4K1 CTSW GAMT GMDS PARG CCDC90B
USP14 ACTR10 XK NLRP4 DCLRE1A TMPO ACYP1 ACBD4 CALR RNFT2 IL2RG XPO1 SLC22A3 CEP43 DYNLT3 PRKAR1A MED23 INSL4 ZBTB35 ACACA SPPL2A ARL6IP4 DONSON COPZ1 RPLP1
UXT LSM3 CCNO E2F6 SYNGR2 ABHD3 SLC37A4 TPM1 RPS13 SIGMAR1 DDX3Y PCYT2 CBR4 B2M ELF2 GEMIN2 COASY LSM7 RPS23 SLC22A5 PRNP MTG1 VGLL4 ABHD10 EEF1A1
IPO5 GTPBP6 PRPF4 DCXR TMEM126B SOAT2 HLTF NIT2 QPRT DDB2 MUL1 RPL21 RPL36 CAMKMT RPL27 RETSAT SERF1A RPL32 SCGB1D1 RAB33B HARS1 RPS6KC1 LOC112694756 TMCO1 AGL
MEMO1 SRSF2 NUDC CMTM6 SNF8 PLA2G2D ABITRAM LOC128031832 BMPR1A PRPS2 ATP6AP2 PLEKHB1 SPINK2 NPY KIF15 WDR43 CADPS2 RPS15A CNNM3 KRT10 FIS1 TTC28

Gene list: CRCGN014_HEPG2_24H:F21
rotenone 40.4 um perturbation at 24 h in HEPG2 (Carcinogenome)
